Malat1 experiment 240
Mus musculus, LncRNA2Target, expression changes after lncRNA knockdown or overexpression

Genes that go up (9):
- 4933428P19Rik (RIKEN cDNA 4933428P19 gene)
- Gm10087 (predicted gene 10087)
- Gm11805 (predicted gene 11805)
- Gm11830 (predicted gene 11830)
- Gm20616 (predicted gene 20616)
- Mir181c (microRNA 181c)
- Or14j2 (olfactory receptor family 14 subfamily J member 2)
- Slc26a8 (solute carrier family 26, member 8)
- Ttc17 (tetratricopeptide repeat domain 17)

Genes that go down (4):
- B430319H21Rik (RIKEN cDNA B430319H21 gene)
- Gm2389 (predicted pseudogene 2389)
- H2ac12 (H2A clustered histone 12)
- Rgs7 (regulator of G protein signaling 7)
